Silenced gene: TUBB4B
Species: Homo sapiens
Database: CM4AI KOLF21J CRISPRi Gene Perturbation Atlas, Harmonizome

Up-regulated genes (230):
ABCA4, ABCC12, ADAM15, ADAP2, ADRA2A, ADRB3, AGR3, AHCTF1, AKAP12, ALPG, ANGPT4, ANKRD13C, ANKRD2, ANKRD62, ANKS4B, APOA5, ARMH2, ART1, ASB4, ASXL1, ATP1A3, BFSP2, BOLA2, BPIFC, BSX,
BTBD10, C10orf53, C1QTNF8, C20orf202, CA5A, CABCOCO1, CARNS1, CATSPERH, CCDC9B, CCN5, CD14, CEBPZOS, CFHR3, CHP2, CIMAP1D, CLDN14, CLDN9, CNTN6, CPLX3, CRPPA, CRYGN, CSAG1, CXCR6, CYRIA, DAB1,
DBX2, DEFB123, DERPC, DGKB, DHRS7C, DNAJC13, DNASE2, DPY19L1, DRC5, DRICH1, DUOX2, DUSP29, EDN1, EDN2, EFCAB9, EIF3D, ELOVL3, EMCN, EN2, EXTL1, EZHIP, F2RL2, FATE1, FCN3, FGD6,
FLOT2, FZD5, GABRA4, GAL3ST2, GALR3, GCM1, GCSAM, GDF10, GIPC3, GLRA3, GPR26, H2BC3, H2BK1, HBB, HSPB7, HUS1B, IGFL3, IL12A, IL1R2, IL21R, IL6, INO80D, ISLR2, ITGAV, JCHAIN,
KAZALD1, KCNA5, KCNB2, KCNC2, KCTD3, KIF4A, KL, KLHL35, KLHL41, KRAS, LAMB3, LGALS2, LMOD2, LMX1B, LOC124903233, LRRC72, LY6G5C, LY6G6C, MARCHF1, MEFV, MIOX, MISP3, MMP1, MMP10, MORC1,
MSX2, MTNR1B, MUC13, MYF5, MYO1F, NLRP8, NOTUM, NPIPA8, NR1I3, NTRK1, NUMA1, NUTM2B, NXPE4, OCM, ODAPH, OR10A3, OR10A4, OR10A6, OR2A1, OR2T8, OR52N5, OR8J1, OR9H1, OXT, P4HA3,
PAGE4, PASD1, PAX3, PCDH8, PCDHB11, PCDHB6, PLA2G4D, PLAAT2, PNOC, PODN, POLI, POU4F2, PPDPFL, PRDM8, PRSS33, RAP2B, RASGEF1C, RBKS, RBM26, RHAG, ROPN1L, RPS6KA2, RRAD, RSPO3, SCNN1G,
SERINC4, SFTPA1, SH2D6, SH3BGRL2, SKAP2, SLAIN2, SLC25A47, SLC26A1, SLC28A3, SLC6A9, SMCO3, SMIM41, SOSTDC1, SPACA1, SPACA3, SPACA5, SPDYE6, SPINK9, STING1, STOML3, SYNE1, TBX3, TCAF2, TECTB, TENM3,
TGM4, THSD8, TMEM119, TMEM121, TMEM176B, TMEM52B, TMPRSS7, TNFRSF14, TNFSF13, TPSD1, TRIM14, TRIM42, TRIM44, TRIM46, TRIML2, TSR3, UGT1A1, UGT2B4, USP40, VWA3B, XPNPEP2, YAF2, ZC3H12D, ZMYND10, ZNF141,
ZNF596, ZNF619, ZNF784, ZNF804B, ZSCAN4
